AZ-3146
Homo sapiens, Enrichr library LINCS L1000 Chem Pert Consensus Sigs

Set type: genes differentially expressed after treatment with a drug or compound
Resource: https://maayanlab.cloud/sigcom-lincs/#/Download

Up-regulated or higher (247):
A2M, ABCC3, ABHD4, ADAM9, ADD3, ADM, ALDH1A3, ALDOC, ANO1, ANPEP, AQP3, ARHGEF3, ARID4B, ATAD2, AURKB, AZIN1, BCAR3, BHLHE40, BIRC3, BMP2, BNIP3, BPHL, BTG2, CAMK2N1, CARD10,
CCDC68, CCL20, CCN1, CCN2, CCND3, CCNL1, CD1B, CD1E, CD27, CD55, CDA, CDCP1, CDK6, CDKN1A, CEACAM7, CHN1, CHRNA3, CHST15, CIAO3, CIT, CNPY3, COL15A1, CTSE, CTTN, CXCL1,
CXCL2, CXCL3, CXCL8, CYP26B1, DDX10, DDX60, DEGS1, DOCK4, DOCK9, DRAM1, DUOX2, DUSP5, DUSP6, DYNC1H1, EEF1A2, EGFR, EGR1, ENO2, ENTPD4, EPHA2, ETFB, ETS1, ETV1, EXO1, FBXO28,
FBXW7, FGFR1, FNDC3B, FOSL1, FYB1, FZD6, GALNT11, GEM, GIMAP4, GPRC5A, HBEGF, HERC6, HEY1, HMGCS1, HOXC6, HPCAL1, HSPA1A, HSPA4L, ICAM1, IER2, IER3, IFI27, IFI44, IFI44L, IFI6,
IFIT1, IFNAR1, IL13RA2, IL1A, IL7R, INHBA, INSR, IRF7, ISG15, ISG20, ITGA3, ITGA6, JCHAIN, JUNB, KCTD12, KDM3A, KDM7A, KLF6, KLK10, KRT14, KRT81, LAMA3, LAMA4, LAMB1, LAMB3,
LAMC2, LAMP3, LCK, LEF1, LIMA1, LRP4, LTB, LYZ, MAP4K4, MCL1, MED1, MICB, MKI67, MKRN1, MMP1, MMP11, MMP12, MMP9, MTCL1, MTUS1, MUC5B, MX1, MYH10, MYO1B, MZB1,
NAV3, NCALD, NDNF, NDRG1, NEDD9, NFKBIA, NOLC1, NPC1, NPRL2, NR4A1, NRCAM, NRIP1, NRP1, NT5E, NUP153, NVL, OAS2, OAS3, OGA, PCSK5, PDZK1IP1, PHLDA2, PI3, PICALM, PLAC8,
PLAT, PLAU, PLEKHA5, PLEKHM1, PLXNA2, PMEPA1, PNMA8A, POU2AF1, PPFIA1, PRP4K, PSAP, PTCH1, PTGER4, PTGS2, PTPN6, RAB11FIP1, RAB31, RAI14, RANBP2, RAPGEF2, RBM6, RCBTB1, RCBTB2, RETREG1, RGCC,
RGS5, RNF144A, RPS4Y1, RPS6KA1, RRM2, RSAD2, RTN1, RUFY3, S100A7, SAT1, SCD, SEC24C, SERINC5, SERPINB2, SERPINB5, SERPINB9, SFN, SFRP1, SLC2A3, SMARCA5, SPRY4, STAG2, STK17A, STK39, STMN1,
SVIL, TAF1D, TBX3, TCF7, TFAP2C, TFRC, TGFA, TKT, TM9SF3, TMEM131L, TNFAIP3, TNFAIP8, TNFRSF10B, TNIP1, TOP1, TRIM2, TUBB2A, UBR4, VNN1, WSB1, XPNPEP1, ZEB1

Down-regulated or lower (245):
ABCA8, SOX11, HAX1, KYAT3, TNNC1, CRYAB, CP, TYRP1, PGC, GATM, UGT2B28, CREB1, SH3BP4, HTATIP2, SLA, HES1, PPP1R3C, TNFRSF11B, CYBRD1, PCK2, DES, HSPB1, SERPINF1, TBC1D16, UQCRFS1,
ARPC5, AKR1B1, CNR1, SLIRP, RNASE1, COMT, WDR41, PCP4, PHGDH, SCGB2A1, PSCA, EMX2, SPAG16, TGIF1, BLNK, MT1M, FXYD1, CYP4B1, AGT, APRT, LTF, ST6GAL1, ITM2A, TPM2, TSPYL4,
PHACTR1, CNN1, CES1, TNNT1, MS4A4A, NXT2, ADIRF, PRMT1, TAGLN, POLD2, LSM7, S100A10, SERPINA6, ACAA2, UXT, CYC1, PLD3, FGB, TSPYL5, TSPO, ALB, RNF130, DKK3, ALDH3A2, RPA3,
COMP, MPC1, RPL26L1, SOX2, MXRA5, DOK5, CYBA, DMD, PTGIS, FGFR3, GPNMB, TF, SHMT2, MN1, TPD52L1, KCNE4, TSC22D3, TRAPPC2L, CLU, POLR2I, ARL4A, AKR1C2, NETO2, MRPL11, NDN,
STX4, IGFBP5, COL1A2, TUBB6, DMAC2L, ZBTB16, RBP4, ARMCX1, WASF1, IFT27, FLNA, GSTA1, COQ2, PLN, ITGB3BP, NPY1R, CLEC3B, FABP4, STK26, ALG6, LY86, ANO3, NDUFV2, PDLIM3, FKBP3,
HP, HOXB2, ACTC1, ARMCX2, TNS3, PLTP, ABCB6, PENK, SLC1A4, LXN, SLC7A1, VSIG4, PPIC, RORA, UBL3, NYNRIN, ASS1, HBD, COX7A2, TNS1, COX5B, SPG21, MT1F, TRIP6, SERPINA3,
PLPPR1, GPM6A, CAPN1, SMC3, MB, CAT, ANXA4, ADH1B, TOR1A, ACTA1, MNAT1, ACYP2, PTN, CCK, MLLT11, EBAG9, AGR2, GGH, CYB5A, PPA2, SLC7A5, SLC7A11, MYL9, NDUFS4, CEBPG,
PLGRKT, MYB, NDUFB11, AZGP1, RARRES1, EFHC2, ELN, TXNDC9, BID, UNC119B, NUPR1, MRPS12, ALCAM, PLCB1, COMMD10, LOX, CRABP2, LRRC17, CYP1B1, DEPTOR, SALL2, ZDHHC4, UQCRQ, LSM2, ASNS,
CPB1, PSAT1, SLC15A2, TCEAL2, JADE2, CSTA, XYLT1, TPM1, ANXA9, UCHL1, MUC16, HACD1, CFD, SH3BGR, POSTN, CCND2, BGN, TPBG, FHL1, CDH2, OLFML3, MPHOSPH6, SST, AP3S1, STC2,
CBS, STEAP1, HADH, PHYH, CHAC1, CRIP2, NQO1, CXCL12, SNRPB, PYCARD, SDC2, CHRDL1, GTF2H5, IGFBP2, SURF1, AIMP2, HMGN3, RBP1, LMO4, AUTS2
